Modules of co-essential genes from genome-wide CRISPR screens of cancer cell lines (Wainberg and others, 2021)
Organism: Homo sapiens

Module 280 (enriched for synaptic transmission, glutamatergic): AQP12B, GRID1, TAF2, TMEM213, ZNF485
Module 281 (enriched for SH2 domain binding): B4GALT7, BOD1, BTNL8, BTNL9, C5orf45, C5orf47, CANX, CBY3, CDHR2, CLTB, CREBRF, DBN1, DOK3, DRD1, EIF4E1B, ERGIC1, F12, FAM193B, FGF18, FGFR4, FLT4, GFPT2, GRK6, GRM6, HMP19, LCP2, LTC4S, MGAT4B, MSX2, MXD3, N4BP3, OR2V2, PHYKPL, PRR7, RAB24, RASGEF1C, RMND5B, RNF130, RNF44, RUFY1, SFXN1, SH3PXD2B, SIMC1, SQSTM1, STC2, TRIM41, TSPAN17, UBTD2, UIMC1, UNC5A, ZNF346, ZNF454, ZNF879
Module 282: AQPEP, ARSK, CAST, CDKL3, CDO1, FER, NUDT12, OR8J3, PCDHB14, POU5F2, PRELID2, PRR16, SLCO4C1, TSSK1B
Module 283 (enriched for gamma-tubulin binding): AQR, BUB1B, CASC5, COPS2, DNAJC17, HAUS2, HYPK, INO80, MFAP1, RPAP1, RTF1, TIPIN, TUBGCP4, TUBGCP5, USP8, VPS18
Module 284 (enriched for nervous system process): ANAPC4, APBB2, ATP10D, BEND4, CHRNA9, CNGA1, COMMD8, CORIN, CWH43, DCAF4L1, DHX15, FRYL, GABRA4, GABRB1, GABRG1, GRPEL1, GRXCR1, HAUS3, KCTD8, KLHL5, LIMCH1, MED28, NIPAL1, NOP14, NWD2, OCIAD1, PGM2, RFC1, SHISA3, SLAIN2, SLBP, SLC10A4, SMIM14, STX18, TBC1D1, TEC, TLR6, TXK, WDR19, ZAR1
Module 285: ADAM20, ARAP3, DEDD2, FAM172A, GRM2, KRTAP1-3, TMEM251
Module 286 (enriched for intra-Golgi vesicle-mediated transport): ASNA1, CLEC16A, COG1, COG2, COG3, COG4, COG5, COG6, COG7, COG8, GET4, PTAR1, RAB1A, RAB1B, RAB2A, RGP1, RIC1, SAR1A, SEC23IP, SLC10A7, SLC35B2, SLC39A9, SURF4, SYS1, TM9SF2, TM9SF3, TMEM165, TRAPPC12, TRAPPC13, TRAPPC2L, TRAPPC4, TRIP11, TSSC1, UNC50, VPS51, VPS52, VPS53, VPS54, WRB, YKT6
Module 287: ARFGAP3, CKMT2, CYYR1, LIMS3, PREX2, UTP23
Module 288 (enriched for Golgi to plasma membrane transport): ARFGEF2, LARGE, LSG1, MEA1, STX5, UGT2B7
Module 289 (enriched for response to amino acid): AADAT, ALB, ARFIP1, ASIC5, CASP3, CBR4, CLDN24, ETFDH, GLRA3, HAND2, KLHL2, MAP9, MTNR1A, NPY1R, RNF150, TLR2, TSPAN5, UCP1, VEGFC
Module 290 (enriched for intra-Golgi vesicle-mediated transport): ARFRP1, ARL1, COG1, COG2, COG3, COG4, COG5, COG6, COG7, COG8, GET4, GOLGA1, GPR107, JTB, PTAR1, RAB1A, RAB1B, RAB2A, RAB6A, RGP1, RIC1, SLC10A7, SLC39A9, SYS1, TBC1D23, TM9SF3, TRAPPC13, TRAPPC2L, TRAPPC4, TRIP11, TSSC1, UNC50, VPS51, VPS52, VPS53, VPS54
Module 291 (enriched for cellular response to glucagon stimulus): ARG1, GPR183, KLRC2, MOGAT3, MYL10, UGT1A5
Module 292 (enriched for negative regulation of peptidyl-serine phosphorylation): ARHGAP20, LHFPL4, MLXIPL, NOS2, SRGAP3, ZFYVE19
Module 293 (enriched for immune response): ARHGAP22, C4orf51, C5orf52, CLNK, GPR65, IL15, KLF3, LRAT, MGAT4D
Module 294 (enriched for bicellular tight junction assembly): ARHGAP29, CDC42, CDH1, CDH2, CRB3, CTNNA1, CTNND1, EZR, F11R, HNF1B, INADL, LLGL2, MLLT4, MPP5, PARD3, PARD6B, PAX8, PKN2, PRKCI, RAB11FIP1, RAPGEF2, RASSF7, RASSF8, RHOA, RIPK4, SLK, SPTSSA, TJP1, TP53BP2, USP6NL
Module 295 (enriched for hydrogen peroxide catabolic process): ARHGDIG, BAIAP3, C16orf13, C16orf90, C1QTNF8, CASKIN1, CCDC64B, CLDN6, CLUAP1, CORO7, DECR2, DNASE1, FBXL16, GLIS2, GNG13, HAGH, HAGHL, HBA1, HBM, HBQ1, HCFC1R1, JMJD8, KREMEN2, LUC7L, METRN, MMP25, MPG, MSLN, MSRB1, NME3, NME4, NMRAL1, NOXO1, PAQR4, PRSS21, PRSS27, RAB26, RAB40C, RGS11, RHBDL1, TMEM8A, TNFRSF12A, TPSAB1, TPSG1, TRAP1, UNKL, WFIKKN1, ZG16B, ZNF213
Module 296 (enriched for tertiary granule membrane): A1BG, AURKC, BCAT2, BRSK1, C19orf18, CACNG6, CACNG8, CCDC114, CDC42EP5, CGB2, CLDND2, COX6B2, CYP2A13, DHDH, DNAAF3, DPRX, EMC10, EPN1, ERVV-2, FCAR, FIZ1, FPR2, GP6, GPR32, HRC, HSD17B14, HSPBP1, IL11, ISOC2, KIR2DL1, KIR2DL3, KIR2DL4, KIR3DL1, KIR3DL2, KLK11, KLK3, LAIR1, LAIR2, LENG9, LILRA1, LILRA2, LILRA4, LILRA5, LILRB2, LILRB4, LILRB5, MYBPC2, NAPSA, NLRP11, NLRP12, NLRP13, NLRP2, NLRP4, NLRP5, NLRP7, NLRP9, PEG3, PPP1R12C, PRKCG, PSG2, PSG8, PTOV1, PTPRH, RDH13, RFPL4A, SHISA7, SIGLEC12, SIGLEC5, SIGLEC7, SMIM17, SPHK2, SPIB, SSC5D, SYNGR4, TARM1, TMEM150B, TMEM238, TMEM86B, TNNI3, TSKS, TTYH1, USP29, VN1R1, VN1R4, VSIG10L, VSTM1, ZBTB45, ZFP28, ZIM3, ZNF132, ZNF134, ZNF135, ZNF160, ZNF17, ZNF211, ZNF256, ZNF264, ZNF28, ZNF304, ZNF324, ZNF324B, ZNF329, ZNF350, ZNF415, ZNF416, ZNF417, ZNF418, ZNF432, ZNF460, ZNF480, ZNF524, ZNF528, ZNF530, ZNF534, ZNF543, ZNF550, ZNF578, ZNF579, ZNF580, ZNF581, ZNF586, ZNF587, ZNF587B, ZNF610, ZNF613, ZNF615, ZNF628, ZNF649, ZNF665, ZNF667, ZNF677, ZNF701, ZNF71, ZNF749, ZNF765, ZNF766, ZNF772, ZNF773, ZNF784, ZNF787, ZNF805, ZNF814, ZNF816, ZNF835, ZNF865, ZNF880, ZSCAN1, ZSCAN5A, ZSCAN5B
Module 297 (enriched for positive regulation of stress fiber assembly): ACOT12, ARHGEF10, CHRNA2, GIMAP4, LHFPL2, MAN2A1, PRSS55, SORBS3, TMEM178B
Module 298 (enriched for hippo signaling): AMOTL2, ARHGAP21, ARHGAP35, ARHGEF12, BTBD9, FRYL, GNA13, KIRREL, LATS2, MAP4K4, MYO9B, NF2, NRP1, PDCD10, PKN2, PLXNA1, PTPN14, RHOA, RIC8A, RNF146, SAV1, TAOK1
Module 299 (enriched for detection of chemical stimulus involved in sensory perception of bitter taste): AGBL3, ARHGEF35, ARHGEF5, ATP6V0A4, BRAF, CCDC136, CNTNAP2, CPA1, CPED1, CTAGE4, CTAGE9, EPHB6, FAM115C, FAM131B, FLNC, GRM8, IRF5, KDM7A, KLHDC10, LRGUK, MKRN1, MTRNR2L6, OR2A2, OR2A7, OR9A2, OR9A4, PODXL, PRRT4, PRSS1, PRSS37, RAB19, RNF148, SLC37A3, STRA8, TAS2R3, TAS2R38, TAS2R39, TAS2R60, TBXAS1, THAP5, TMEM139, TMEM140, TRPV5, TRPV6, TSGA13, WEE2, ZC3HAV1, ZNF783
Module 300 (enriched for homophilic cell adhesion via plasma membrane adhesion molecules): ABLIM3, ARHGEF37, ARSI, CCDC69, DPYSL3, FAM114A2, FAM71B, GLRA1, IRGM, PCDHA13, PCDHA4, PCDHB11, SH3TC2, SHMT1, SLC36A3, TIGD6, ZBED8
Module 301 (enriched for neuronal cell body): ADAMTS8, ARHGEF38, BMPR1B, CIT, HSPA2, LHPP, SNCA
Module 302: ABCB11, ARHGEF4, C10orf111, C2orf47, CNTRL, DNMT1, ITGA2B, SLC44A5, TYW5
Module 303 (enriched for positive regulation of substrate adhesion-dependent cell spreading): ACTR3, ARHGEF7, BCAR1, CRK, CRKL, DOCK5, ELMO2, FERMT1, FERMT2, ILK, ITGA3, ITGAV, ITGB1, ITGB5, LIMS1, MARK2, MESDC2, MOB4, MYO10, NCKAP1, PARVA, PKN2, PTK2, PXN, RAC1, RAPGEF1, RAPH1, RSU1, SGK223, TLN1, TNS3, TRIO, VCL, YES1
Module 304 (enriched for ATP-dependent chromatin remodeling): ARID1A, ARID1B, CSNK1A1, DPF2, IER5L, PRDM15, SMARCA4, SMARCB1, SMARCC1, SMARCC2, SMARCD2, SMARCE1, SS18
Module 305 (enriched for ATP-dependent chromatin remodeling): ARID1A, ARID1B, ARID2, BRD7, DPF2, IER5L, PBRM1, SMARCA4, SMARCB1, SMARCC1, SMARCC2, SMARCD2, SMARCE1, SS18
Module 306 (enriched for negative regulation of gene expression, epigenetic): BRD8, DOT1L, EED, EZH2, ING5, JADE2, KMT2A, MEAF6, MEN1, MLLT10, MORF4L1, MRGBP, MSL1, PSIP1, SUV420H1, SUZ12
Module 307 (enriched for hippo signaling): ACTB, AMOTL2, ARHGAP35, CUL3, FAM49B, FHL2, FRYL, KCTD10, KIRREL, LATS2, MAP4K4, NF2, NRP1, PDCD10, PLXNA1, PTPN14, RALGAPB, RAP2B, RNF146, SAV1, TAOK1, TAOK2
Module 308 (enriched for negative regulation of G1/S transition of mitotic cell cycle): ARIH2, CUL5, DCUN1D3, EPT1, FAM49B, PDCD10, PTEN, RNF7, SENP8, SKIL, UBE2F, UBE2R2
Module 309: ALDOC, ARL10, BPNT1, CCDC102A, DVL3, GML, OR5AU1, PIGS, PM20D1, PSD4, RTN3, WFDC11, ZCWPW2
Module 310 (enriched for hydrogen peroxide catabolic process): ACE, ACSF2, ADAM11, ANKFN1, ARL17A, BCAS3, BZRAP1, C17orf58, C17orf67, C17orf82, CALCOCO2, COIL, CUEDC1, EFCAB13, EFCAB3, EPX, FMNL1, GDPD1, HOXB1, HOXB5, HOXB9, HSF5, LIMD2, LPO, LRRC37A3, LRRC46, MKS1, MPO, MRC2, MTMR4, MYCBPAP, MYL4, NGFR, NME1, NME2, NXPH3, OR4D1, OR4D2, OSBPL7, PCTP, PLEKHM1, PNPO, PPM1E, PRR15L, RNFT1, RPS6KB1, RSAD1, SAMD14, SCPEP1, SCRN2, SEPT4, SGCA, SKAP1, SNX11, SP6, SPAG9, STH, TBKBP1, TBX21, TEX2, YPEL2, ZNF652
Module 311 (enriched for proteasome core complex): ABCG1, CHEK1, CNIH4, EEF2, EIF2S1, EIF4A3, ETF1, HNRNPK, HSPA5, HSPE1, KIF11, KPNB1, NEDD1, NHP2L1, POLR2A, PRPF38A, PSMA1, PSMA3, PSMA5, PSMA6, PSMB3, PSMB4, PSMD14, PSMD7, RAN, RPL11, RPL12, RPL17, RPL23, RPL37, RPL4, RPL9, RPLP0, RPLP2, RPS13, RRM1, RRM2, SARS, SF3A1, SFPQ, SMU1, SNRNP200, SNRPB, SNRPF
Module 312 (enriched for snRNA transcription by RNA polymerase II): ARMC5, ASUN, BRAT1, C7orf26, CCS, INTS10, INTS9, SNRPB2, SUPT3H, VWA9, WDR73
Module 313 (enriched for U12-type spliceosomal complex): ARMC7, CCDC84, DDX59, DHX9, HSPE1, IARS2, NCBP2, PPIH, RBM48, RNPC3, SCNM1, SNRNP25, TXNL4B, ZCRB1, ZMAT5
Module 314: ARMC8, BCL2L12, BTBD6, NDUFB1, NME9, TCFL5, TXNRD3NB
Module 315: ARMC9, C11orf31, CTXN1, FBXL12, TFAM
Module 316: ADAMTS7, ANKDD1A, ANKRD34C, AP3B2, APH1B, AQP9, ARNT2, BBS4, BCL2L10, BNIP2, C15orf27, C15orf59, C2CD4A, CALML4, CAPN3, CCPG1, CD276, CELF6, CGNL1, CIB2, CKMT1B, CORO2B, CRABP1, CSNK1G1, CT62, CYP11A1, CYP1A1, CYP1A2, DAPK2, DIS3L, DLL4, DPP8, EID1, ELL3, FAH, FAM227B, FBXL22, FOXB1, FRMD5, GLDN, GNB5, GOLGA6B, GRAMD2, HCN4, HYKK, IGDCC3, IGDCC4, ISLR, ISLR2, ITGA11, JMJD7, KBTBD13, KIAA0101, LINGO1, LMAN1L, MAP1A, MEGF11, MYZAP, NEIL1, NGRN, NOX5, OAZ2, PARP16, PARP6, PLA2G4D, PLEKHO2, PPIB, RAB8B, RASL12, SCAMP2, SEMA7A, SENP8, SH2D7, SKOR1, SLC24A1, SLC24A5, SLC51B, SMAD3, SNX22, SQRDL, STARD9, STOML1, STRA6, THAP10, THSD4, TLN2, TMC3, TMEM62, TPM1, TRPM1, TTBK2, WDR76, ZNF280D, ZNF609
Module 317: ARPC1A, C2orf76, DYNC2LI1, FAIM, LRRC70, MGST3, OCLM, PARP15, SAR1B, SERPINB7, TAS2R50, TATDN1, TEX30, UGT3A1, ZNF586
Module 318: ARPC5, OR4F6, OR52E8, PARD6G, PER3, ZNF257
Module 319 (enriched for anchored component of membrane): ARPP21, C17orf97, LPL, NANP, RAET1L, SLC16A7, SMTNL2
